GYPC
Homo sapiens, Harmonizome dataset LINCS L1000 CMAP CRISPR Knockout Consensus Signatures

glycophorin C (Gerbich blood group). Glycophorin C (GYPC) is an integral membrane glycoprotein. It is a minor species carried by human erythrocytes, but plays an important role in regulating the mechanical stability of red cells. A number of glycophorin C mutations have been described. The Gerbich and Yus phenotypes are due to deletion of exon 3 and 2, respectively. The Webb and Duch antigens, also known as glycophorin D, result from single point mutations of the glycophorin C gene. The glycophorin C protein has very little homology with glycophorins A and B. Alternate splicing results in multiple transcript variants. [provided by RefSeq, Feb 2012] (NCBI Entrez Gene Database, 2995)

Link: https://ncbi.nlm.nih.gov/gene/2995
Set type: gene perturbation
Association: gene-gene associations by differential expression of gene A following perturbation of gene B
Measurement: gene expression by L1000 assay

Increased expression (250):
SRC, HERPUD1, CTSZ, OLFM4, RPS4Y1, BMP4, PCP4, HSPB1, FSTL1, S100P, AGR2, QPCT, ID1, EIF1AY, BEX1, RAPSN, RHOB, GPX2, COL6A2, CEACAM5, NELL2, SPINK1, MSN, KDM5D, POU2AF1,
CD320, FADS1, MMP12, DACH1, PTGDS, AKAP8, COL6A3, TGFBI, SPOCK1, FERMT1, LEF1, SH3BGRL3, CDCA4, LMO3, USP7, ALDH3A2, TSPAN8, GZMB, CST1, NDNF, CTSH, LGR5, ALDH2, SLC47A1, CCL19,
PLSCR3, IL7R, PTCH1, COL1A2, JCHAIN, S100A2, LRRFIP1, MDFIC, MGP, HAS2, CPS1, STAT4, HOPX, ACAA2, SPCS3, MXRA5, DKK1, CEACAM7, CPM, SERINC5, CPB1, PTP4A2, IGFBP6, BMP6, CDC20,
AXL, GGH, LRP4, PDE4D, YWHAB, CTSE, HOXB7, LAMB1, CD8A, FKBP11, KRT20, ALCAM, RNF43, LTF, HMGB1, DDHD2, NID2, REG1A, RCAN1, SLC19A2, MZB1, TGFBR3, PLPP1, CSGALNACT1, COL1A1,
HCLS1, CALCA, PRKACB, CTNNAL1, SLC26A2, ITGA8, TCF3, ATP1B3, C4BPA, TESC, ANXA6, ACSL5, GNG11, RRBP1, MMP7, TCF7, COCH, UAP1, MERTK, TACC1, COL5A2, LCK, SERPING1, CD99, CD38,
IL2RB, TGM2, FGL1, TCTA, GSTO1, TYRP1, HS2ST1, ITGBL1, RBM26, HGSNAT, PRF1, PTGIS, FCGRT, IGFBP5, CACNA1A, PRKCB, VIM, MSX1, BNIP3, SETBP1, SYNJ2, ATP10B, RAP2A, TXLNA, ZNF91,
CTSB, PRKCA, ITPR3, SMAD2, SEC62, TMEM176B, CDK17, TGFB1I1, CST3, PARM1, MMP2, SLCO2A1, SLC39A8, SORBS2, SRGN, CUX1, CHI3L1, FRG1, SEL1L, CEMIP, COL3A1, HNRNPA0, CMPK1, CST4, SIM2,
TXNDC9, MANF, JAM3, KLF5, PTGES, TRIM44, BGN, PDZD8, FRZB, PCSK1, PPA2, COL4A3, TBL1X, ZMPSTE24, CXCL14, TRAPPC3, RASA4, ABHD6, TNFRSF17, COL6A1, STEAP1, C1R, AEBP1, CD163, MAP2K6,
HMGCS2, SPINK5, CD52, PCDH9, DHFR, LMNB2, GNLY, TMEM158, MED13, COL4A2, RCAN2, TXN, PRKDC, CD79A, HMGCS1, CDH17, SPARC, EFEMP2, VPS4B, ALDH9A1, APOC1, UQCRH, EIF5A, MELK, PGC,
HSD17B4, ANO3, CTSS, HYI, ZNF432, EIF4G1, MAP1B, ISOC1, JADE1, LUM, LMNB1, MYO5C, ZBTB38, LRP8, GIMAP5, KIF18B, SUV39H1, TGFA, NDC80, GATM, SORD, HSD17B12, HYOU1, TMEM176A, POGLUT1

Decreased expression (250):
COG7, RGCC, TNNT1, RTN2, TNFSF10, RNPS1, PEG10, PROM1, WT1, ASS1, SCGB2A1, ZNF395, SSBP2, XIC, ADO, NPIPB3, MUC16, GSTA1, KRT19, BAMBI, OXA1L, SGCE, ATF3, CSRP2, VTCN1,
CPE, NAB1, TIMM22, GRB7, SPON1, TEX10, PTHLH, MEIS1, DOK5, CLDN7, PRG2, LRIG1, CRISP3, NCALD, GAS1, AZGP1, EPCAM, IGFBP2, DAXX, RRAGA, C14orf132, CHAC1, STC2, BCAT2, PAN2,
NUPR1, CITED2, PODXL, ACKR3, SERPINA5, LOX, S100A14, S100A9, UBFD1, DNAJC12, ACTG2, RPL10, NIBAN1, MXI1, HILPDA, SPRED2, LYPD1, ATXN1, CDH6, RRAD, MB, MTX2, MYBPC1, INHBB, TMPRSS4,
PRMT5, EGFL6, IGSF3, RSL1D1, NEU1, MMP10, BBOX1, APEX1, NPR1, B4GALT5, TSPAN12, COL9A3, MSLN, EPYC, CRABP2, MYH8, TFRC, PRKAR2B, CELSR2, ARHGAP29, KHDRBS3, TSPAN3, MSRB2, CLGN, BEX3,
CYP1A1, VNN1, C1QTNF3, PDGFRL, PTK2, CX3CL1, PRSS8, FBXL12, TTN, ANXA3, SCGB1D2, KRT23, ZFPM2, ASNS, CYP4B1, CD34, MYH3, IL17RB, CD36, PPP1R15A, SLC1A1, DIRAS2, SGK1, IFIT1, ASPN,
FOLR1, ZYX, PPL, FABP4, PDZD2, METTL17, JUP, ATG101, KCNS3, LGALS3BP, SOBP, AKAP9, SLCO4C1, KLF4, CA2, STATH, ATP2A1, EIF3G, TCIM, PLK2, RAPGEF5, NMD3, GMPR2, UBE2L6, TMEM131L,
PEA15, IGF2BP3, MYL11, HOXD3, MYOZ2, HCFC1R1, CFDP1, KLHDC3, IL1RN, TNNI1, SORT1, SCGB2A2, MAMLD1, HACD1, KCNK3, ORC1, MAB21L1, SPRY4, MAGED2, CFB, ST6GALNAC5, EGR2, PMM2, ABLIM1, M6PR,
LIMK2, HMGN1, SLC2A10, CDH5, NDUFB5, ASXL2, DNAJA3, DLK1, ATP2A2, TNNC2, CXCL8, GMNN, MYL1, SUPV3L1, DAZAP2, GALNT14, EXOSC4, NXT2, UQCR10, CHODL, DIPK1A, PRSS21, CDK14, PHACTR1, LRP2,
SLC2A5, ACTA1, CCT4, SARS1, ATXN10, CLDN10, IER5, TSPAN7, BHLHE41, TUFT1, TMOD1, SPATS2L, CELSR1, CKM, TMEM100, SNCA, IRF1, OLFML2A, HBEGF, MLF2, SSPN, BPI, DCX, MORC4, LCMT1,
ACO2, PRTN3, TSC22D1, TOX4, PPP4C, CD55, ENPEP, MEF2C, GDI2, SPAG6, PDLIM1, CXCL10, INHBE, CSRP3, RRAGD, EMX2, CD164, CMAHP, EVI2A, MYCN, CRYAB, ACTN2, IFI6, COL4A5, CX3CR1
